Organism: Homo sapiens
Source: Enrichr library LINCS L1000 Chem Pert
Set type: genes differentially expressed after treatment with a drug or compound
Resource: https://clue.io/

Up-regulated or higher (42):
- ARHGEF2 (Rho/Rac guanine nucleotide exchange factor 2)
- TNFRSF17 (TNF receptor superfamily member 17)
- IGKV1-5 (immunoglobulin kappa variable 1-5)
- STAT3 (signal transducer and activator of transcription 3)
- CTH (cystathionine gamma-lyase)
- UGT2B17 (UDP glucuronosyltransferase family 2 member B17)
- CFLAR (CASP8 and FADD like apoptosis regulator)
- CARS1 (cysteinyl-tRNA synthetase 1)
- CHAC1 (ChaC glutathione specific gamma-glutamylcyclotransferase 1)
- PLEKHM1 (pleckstrin homology and RUN domain containing M1)
- TIMM22 (translocase of inner mitochondrial membrane 22)
- OAS1 (2'-5'-oligoadenylate synthetase 1)
- JCHAIN (joining chain of multimeric IgA and IgM)
- IGKV4-1 (immunoglobulin kappa variable 4-1)
- CHI3L1 (chitinase 3 like 1)
- WIF1 (Wnt inhibitory factor 1)
- SLC7A11 (solute carrier family 7 member 11)
- CHST1 (carbohydrate sulfotransferase 1)
- XBP1 (X-box binding protein 1)
- IGHD (immunoglobulin heavy constant delta)
- PRUNE2 (prune homolog 2 with BCH domain)
- PYCR1 (pyrroline-5-carboxylate reductase 1)
- CBS (cystathionine beta-synthase)
- IGLJ3 (immunoglobulin lambda joining 3)
- CEBPB (CCAAT enhancer binding protein beta)
- PSAT1 (phosphoserine aminotransferase 1)
- PROM1 (prominin 1)
- ASS1 (argininosuccinate synthase 1)
- GADD45A (growth arrest and DNA damage inducible alpha)
- SRGN (serglycin)
- ASNS (asparagine synthetase (glutamine-hydrolyzing))
- SDC1 (syndecan 1)
- S100A12 (S100 calcium binding protein A12)
- TDO2 (tryptophan 2,3-dioxygenase)
- NPIPB3 (nuclear pore complex interacting protein family member B3)
- LOC100272216
- IGLV3-19 (immunoglobulin lambda variable 3-19)
- SLC1A4 (solute carrier family 1 member 4)
- NUPR1 (nuclear protein 1, transcriptional regulator)
- SQOR (sulfide quinone oxidoreductase)
- PCK2 (phosphoenolpyruvate carboxykinase 2, mitochondrial)
- SORBS2 (sorbin and SH3 domain containing 2)

Down-regulated or lower (49):
- ACOT9 (acyl-CoA thioesterase 9)
- AHNAK (AHNAK nucleoprotein)
- ALDOC (aldolase, fructose-bisphosphate C)
- AMIGO2 (adhesion molecule with Ig like domain 2)
- AOC1 (amine oxidase copper containing 1)
- BNIP3 (BCL2 interacting protein 3)
- CAV2 (caveolin 2)
- CD24 (CD24 molecule)
- CDKN1C (cyclin dependent kinase inhibitor 1C)
- CHSY1 (chondroitin sulfate synthase 1)
- CITED2 (Cbp/p300 interacting transactivator with ED-rich tail 2)
- CPVL (carboxypeptidase vitellogenic like)
- CST6 (cystatin E/M)
- CTSH (cathepsin H)
- F3 (coagulation factor III, tissue factor)
- FSTL1 (follistatin like 1)
- GABRE (gamma-aminobutyric acid type A receptor subunit epsilon)
- GEM (GTP binding protein overexpressed in skeletal muscle)
- GPC3 (glypican 3)
- GPC4 (glypican 4)
- HILPDA (hypoxia inducible lipid droplet associated)
- HMG20B (high mobility group 20B)
- IGFBP5 (insulin like growth factor binding protein 5)
- KRT18 (keratin 18)
- LIMS1 (LIM zinc finger domain containing 1)
- MATN2 (matrilin 2)
- MGP (matrix Gla protein)
- MXRA5 (matrix remodeling associated 5)
- NDRG1 (N-myc downstream regulated 1)
- NREP (neuronal regeneration related protein)
- PAN2 (poly(A) specific ribonuclease subunit PAN2)
- PFKFB3 (6-phosphofructo-2-kinase/fructose-2,6-biphosphatase 3)
- PLIN2 (perilipin 2)
- PRKAR2B (protein kinase cAMP-dependent type II regulatory subunit beta)
- RAD23B (RAD23 nucleotide excision repair protein B)
- RBM47 (RNA binding motif protein 47)
- S100A2 (S100 calcium binding protein A2)
- SCML1 (Scm polycomb group protein like 1)
- SERPINF1 (serpin family F member 1)
- SFN (stratifin)
- SOX9 (SRY-box transcription factor 9)
- ST3GAL5 (ST3 beta-galactoside alpha-2,3-sialyltransferase 5)
- SULT1C2 (sulfotransferase family 1C member 2)
- TACSTD2 (tumor associated calcium signal transducer 2)
- TBC1D9 (TBC1 domain family member 9)
- TGFBI (transforming growth factor beta induced)
- TGM2 (transglutaminase 2)
- TPD52L1 (TPD52 like 1)
- UCP2 (uncoupling protein 2)

Gene list: LJP005 A375 24H-CP466722-3.33
